Gene set: BC-40-TU13_1uM
Species: Homo sapiens
Database: Harmonizome dataset NIBR DRUG-seq U2OS MoA Box Gene Expression Profiles
Description: Dose=1uM, N-(4-(4-Methyl-1-piperazinyl)phenyl)-9-acridinamine, alpha2C-Adrenoceptor Antagonists;ADRA2C antagonist targeting ADRA2C (Novartis, 540335)
Link: https://pubchem.ncbi.nlm.nih.gov/compound/540335
Set type: drug perturbation
Association: gene-drug perturbation associations by differential expression of gene following drug perturbation
Measurement: gene expression by RNA-seq

Increased expression (136):
- S100A6 (S100 calcium binding protein A6)
- CDPF1 (cysteine rich DPF motif domain containing 1)
- S100A2 (S100 calcium binding protein A2)
- GPX1 (glutathione peroxidase 1)
- ELOB (elongin B)
- BAX (BCL2 associated X, apoptosis regulator)
- NDUFAF8 (NADH:ubiquinone oxidoreductase complex assembly factor 8)
- TIMP1 (TIMP metallopeptidase inhibitor 1)
- PMEPA1 (prostate transmembrane protein, androgen induced 1)
- FDXR (ferredoxin reductase)
- AKR1D1 (aldo-keto reductase family 1 member D1)
- CCL4L2 (C-C motif chemokine ligand 4 like 2)
- CST3 (cystatin C)
- CYP4F2 (cytochrome P450 family 4 subfamily F member 2)
- GSTP1 (glutathione S-transferase pi 1)
- TP53I3 (tumor protein p53 inducible protein 3)
- S100A10 (S100 calcium binding protein A10)
- LGALS7B (galectin 7B)
- BCL2L1 (BCL2 like 1)
- PHPT1 (phosphohistidine phosphatase 1)
- GDF15 (growth differentiation factor 15)
- MIMS2 (mitochondrial inner membrane structural 2)
- RPS19 (ribosomal protein S19)
- IER3 (immediate early response 3)
- CD70 (CD70 molecule)
- PHLDA3 (pleckstrin homology like domain family A member 3)
- GLS2 (glutaminase 2)
- RPS27L (ribosomal protein S27 like)
- GRHL3 (grainyhead like transcription factor 3)
- SUGCT (succinyl-CoA:glutarate-CoA transferase)
- CCL4 (C-C motif chemokine ligand 4)
- MT2A (metallothionein 2A)
- PADI4 (peptidyl arginine deiminase 4)
- CCL3 (C-C motif chemokine ligand 3)
- PLXNB2 (plexin B2)
- TMA7 (translation machinery associated 7 homolog)
- CCND1 (cyclin D1)
- KRT17 (keratin 17)
- SYTL1 (synaptotagmin like 1)
- FRMD6 (FERM domain containing 6)
- SERF2 (small EDRK-rich factor 2)
- KRTAP2-3 (keratin associated protein 2-3)
- NDUFA13 (NADH:ubiquinone oxidoreductase subunit A13)
- YBX3 (Y-box binding protein 3)
- C11orf24 (chromosome 11 open reading frame 24)
- PDLIM4 (PDZ and LIM domain 4)
- HLA-B (major histocompatibility complex, class I, B)
- INSL4 (insulin like 4)
- COX6A1 (cytochrome c oxidase subunit 6A1)
- ITGA3 (integrin subunit alpha 3)
- GPC1 (glypican 1)
- PARD6G (par-6 family cell polarity regulator gamma)
- CIAO2B (cytosolic iron-sulfur assembly component 2B)
- LRP10 (LDL receptor related protein 10)
- RAD51C (RAD51 paralog C)
- C5orf46 (chromosome 5 open reading frame 46)
- CD63 (CD63 molecule)
- NINJ1 (ninjurin 1)
- APLP1 (amyloid beta precursor like protein 1)
- TUSC2 (tumor suppressor 2, mitochondrial calcium regulator)
- AKR1B10 (aldo-keto reductase family 1 member B10)
- SMIM29 (small integral membrane protein 29)
- TRIP6 (thyroid hormone receptor interactor 6)
- HRNR (hornerin)
- LCE1E (late cornified envelope 1E)
- AVPI1 (arginine vasopressin induced 1)
- ATOX1 (antioxidant 1 copper chaperone)
- ATP6V0B (ATPase H+ transporting V0 subunit b)
- VAMP5 (vesicle associated membrane protein 5)
- ROMO1 (reactive oxygen species modulator 1)
- CSF2 (colony stimulating factor 2)
- ZNHIT1 (zinc finger HIT-type containing 1)
- AEN (apoptosis enhancing nuclease)
- TSLIG3C (tRNA splicing ligase complex subunit 3C)
- COX6B1 (cytochrome c oxidase subunit 6B1)
- TMEM208 (transmembrane protein 208)
- LY6D (lymphocyte antigen 6 family member D)
- STARD10 (StAR related lipid transfer domain containing 10)
- TAF10 (TATA-box binding protein associated factor 10)
- SERINC2 (serine incorporator 2)
- DMBT1 (deleted in malignant brain tumors 1)
- PHLDA2 (pleckstrin homology like domain family A member 2)
- PIDD1 (p53-induced death domain protein 1)
- TMEM134 (transmembrane protein 134)
- NANS (N-acetylneuraminate synthase)
- SPANXB1 (SPANX family member B1)
- NNMT (nicotinamide N-methyltransferase)
- TSTD1 (thiosulfate sulfurtransferase like domain containing 1)
- SH3BGRL3 (SH3 domain binding glutamate rich protein like 3)
- REXO2 (RNA exonuclease 2)
- CYFIP2 (cytoplasmic FMR1 interacting protein 2)
- NDUFS6 (NADH:ubiquinone oxidoreductase subunit S6)
- LAPTM5 (lysosomal protein transmembrane 5)
- NECTIN4 (nectin cell adhesion molecule 4)
- DPM3 (dolichyl-phosphate mannosyltransferase subunit 3, regulatory)
- MYEOV (myeloma overexpressed)
- NDUFA3 (NADH:ubiquinone oxidoreductase subunit A3)
- MFGE8 (milk fat globule EGF and factor V/VIII domain containing)
- S100A11 (S100 calcium binding protein A11)
- CCDC142 (coiled-coil domain containing 142)
- POLR2L (RNA polymerase II, I and III subunit L)
- TPST1 (tyrosylprotein sulfotransferase 1)
- CTTN (cortactin)
- MRPL41 (mitochondrial ribosomal protein L41)
- AK1 (adenylate kinase 1)
- CD82 (CD82 molecule)
- ETV4 (ETS variant transcription factor 4)
- ZNF593 (zinc finger protein 593)
- SCAND1 (SCAN domain containing 1)
- HMOX2 (heme oxygenase 2)
- ISCU (iron-sulfur cluster assembly enzyme)
- PLK3 (polo like kinase 3)
- NDUFV3 (NADH:ubiquinone oxidoreductase subunit V3)
- SCAF1 (SR-related CTD associated factor 1)
- EXOSC4 (exosome component 4)
- CHPF (chondroitin polymerizing factor)
- ILK (integrin linked kinase)
- ALOX5 (arachidonate 5-lipoxygenase)
- FKBP2 (FKBP prolyl isomerase 2)
- TXNRD2 (thioredoxin reductase 2)
- MZT2B (mitotic spindle organizing protein 2B)
- UROD (uroporphyrinogen decarboxylase)
- LYPLA2 (lysophospholipase 2)
- SERPINE1 (serpin family E member 1)
- TNFRSF14 (TNF receptor superfamily member 14)
- NDUFA7 (NADH:ubiquinone oxidoreductase subunit A7)
- DNAJB2 (DnaJ heat shock protein family (Hsp40) member B2)
- DDB2 (damage specific DNA binding protein 2)
- MRPL14 (mitochondrial ribosomal protein L14)
- CLEC11A (C-type lectin domain containing 11A)
- RFTN1 (raftlin, lipid raft linker 1)
- HSF1 (heat shock transcription factor 1)
- CLMB (calcimembrin)
- OXLD1 (oxidoreductase like domain containing 1)
- OCIAD2 (OCIA domain containing 2)
- CCDC51 (coiled-coil domain containing 51)

Decreased expression (121):
DHRS2, RPL22L1, PHGDH, CDC20, RRM2, TPM1, STMN1, PIF1, BIRC5, TMSB4X, MCM6, RPS3, RPL13A, MAGED1, NPM1, PRDX1, RAN, RPL5, TUBB, PLCXD1, KRT75, SERPINH1, HNRNPA1, HNRNPD, UBE2C,
CLPTM1L, RPS16, RXYLT1, MCM3, PTMA, LDHB, MYL6, RBM3, CENPF, NAP1L1, CDCA3, PLK1, EEF1A1, MXD3, CHD4, HNRNPDL, RPL23, CDKN3, XPO1, JPT1, PAFAH1B3, TFDP1, RPS9, RPS4X, HAPLN1,
TAGLN, HSP90AB1, PSRC1, RPL30, SPG21, AURKA, NONO, TACC3, HNRNPC, LSM7, SLC7A11, HNRNPA2B1, RHOBTB3, RPS15A, RPL4, KIF20A, TPI1, USP21, ANP32B, CDC25B, MTHFD1, TRA2B, EDARADD, ERG28, SCD,
MTHFD2, ANP32A, LRRC37B, BOD1, ANAPC11, HNRNPAB, CDCA8, CXCL14, ENO1, RHOA, COTL1, RPL11, VKORC1, RPL34, STARD8, CTSC, FBL, RPL3, EIF4EBP1, UBAP2, EEF1A2, PCK2, SLC1A5, HMMR, PCLAF,
EIF4B, CENPM, FKBP9, TNNT2, SUN2, ZNF90, HSPA1A, TPX2, MORF4L2, RBPJ, DNAJC5, TOP2A, RPS27A, OLFML3, USP39, TNNT1, MCM7, PXMP2, PPP1CC, RPS14, TRIM16
